Organism: Mus musculus
Source: LncRNA2Target, expression changes after lncRNA knockdown or overexpression

Genes that go up (106):
0610030E20Rik, 1700020N18Rik, 1700056E22Rik, 4930535I16Rik, 4930555F03Rik, 4933432I09Rik, 5830408C22Rik, 9530036O11Rik, 9530085L02Rik, Abhd8, Acsf2, Adam11, Aknad1, Als2cl, Antxrl, Aqp2, Arhgef18, Arsg, Asgr1, Asphd2, Atp1b2, Atp4a, Bmp1, Bmp10, C1qb,
Caly, Cd274, Cda, Cdc25b, Cdhr1, Cdhr5, Chil3, Ciz1, Cpt2, Csn3, Csrp1, Cyp2d9, Dchs1, Dennd6b, Dhrs3, Duxbl1, Espn, Fam246a, Fbh1, Fbxo2, Fchsd1, Fgf11, Fhl3, Fn3k, Fras1,
Gal, Gbp7, Gpr152, Hcfc1r1, Hip1r, Ica1l, Ifit1, Ifit3b, Iigp1, Il17rc, Kif1a, Kif21b, Kmt5c, Krt14, Lag3, Lamb3, Mtcl1, Nfatc4, Nkx6-1, Nnat, Nsd2, Or2b4, Or51a8, Or52b3, Parp10,
Pdlim7, Pgf, Plcg1, Plin4, Plpp7, Plppr4, Prss8, Psenen, Rflna, Rgl3, Rgs3, S100a3, Scarb1, Shc2, Slc16a11, Smpd1, Sox21, Tctn1, Tmem184a, Tmem221, Tmem254, Tmod2, Tnnc1, Trim54, Tspyl2,
Unc93b1, Vmn2r29, Wnt4, Xcr1, Ybx2, Zfhx2os

Genes that go down (265):
Gata6, Dyrk3, Adnp, Rbm15b, Clmp, Rai14, Pla2g4a, 2410004B18Rik, Qng1, Rpl7l1, Brix1, Epha2, Ddx51, Cops3, 2310043M15Rik, Polrmt, Rab22a, Cul3, Bri3bp, Dtwd2, Eif3j1, Sumf1, Fbxo46, Cyp20a1, Dtymk,
Mtf1, Zfp42, Qtrt2, Zfp239, Ubiad1, Enoph1, Smarcad1, Bid, Dusp6, Cdo1, Mims1, Pusl1, Bmal1, Apex1, Skap2, Pdf, Glrx5, Chchd4, Lin52, Dctpp1, Bag4, Lrig1, Msl3, Trmt10a, Mylpf,
Gtf2h2, Wdr13, Eef1d, Spopl, Eif2a, Polr2d, Pafah1b2, Crnkl1, Polr3f, Rab28, Tmem170, Mocs3, Orc2, Arl1, Emp1, 3110001I22Rik, Arhgap23, Siah1b, Oip5os1, Far1, Gls, Cdh11, Ptprg, Cct2, N4bp1,
Mageb16, Enox1, Rbm39, Traip, Bicral, Fbxl3, Gorab, Mtfr2, Fbxo15, Dnajc12, Ipo11, Klf15, Vps26a, Nfu1, Syap1, Clock, Phlda2, Utp6, Itgae, Isy1, Rab30, Pwwp2a, Atg3, Acadsb, Cacybp,
Entr1, Proser1, Atf1, Vma22, Zfp770, Snapc1, Heatr3, Morc1, Nutf2, Pde12, Ctsl, Ctnnal1, Rmnd5a, Ensa, 9130401M01Rik, Eif2s2, Eps8, Snx18, Yipf5, Rbm48, Hhex, Dnajb4, Tmem126a, Dnajc21, Gid8,
Gsta3, Man1a, Gtf2a2, Prpf4b, Lbh, Pafah2, Rchy1, Gbx2, Spdyaos, Net1, Scyl3, Arcn1, Ciart, Foxd3, Tars1, Mgat2, Ngdn, Rab23, Cep135, Mad2l1bp, Trappc11, Sgk2, St3gal4, Nkiras1, Tbx3,
Ltbp1, Arl6, Aimp1, Slc30a4, Ppargc1b, Cenpu, Egr1, Tbk1, Gabpa, Tdh, Pdgfrb, Kin, Susd6, Tet2, Zfp985, Trappc1, Sp3, Sod2, Aatf, Ubl3, Mycn, Phf12, Hoxb7, Rspo2, Dnajb6,
Jade1, Angptl4, Mtf2, Ccnh, Snf8, Zfp24, mt-Co2, Fbxo11, Filip1l, Wdr12, Ythdf3, Otud6b, Mak16, Aifm1, 9230114K14Rik, Chmp1b, Csnk2a1, Srsf2, Fchsd2, AI467606, Sbno1, Pheta1, Oser1, Naa50, Tomm5,
Thap1, Ash2l, Zpr1, Nfatc2ip, Ncoa4, Upf2, Eif2s1, Rab5if, Pias2, Ttc17, Ppfia1, Ecsit, Wdr55, Nanp, Pdgfc, Osgin2, Ifi27, Tyms, Snx30, Col8a1, Tex9, Gins3, Xrcc4, Ccdc28a, Nid1,
Zfp65, Bcat1, Eif1a, Suv39h2, Fam169a, Chmp3, Lrr1, Thumpd1, Zfp84, Scfd2, Bloc1s4, Rnd3, Zmat5, Dhx9, Mettl16, Camkk1, Dr1, Ankrd10, Ghitm, Pcf11, Krr1, P2ry2, Zfp667, Myc, Znrf2,
Timm8a1, Tigar, Wsb1, Tmem184b, Tfdp1, Cyb5r4, Zbtb8os, Nop56, Dnaja2, Wdr45, Vmp1, Dbf4, Etf1, Exosc9, Rnf146

Experiment: linc1614 experiment 167
